# BRD-K18296568

Organism: Homo sapiens
Source: Harmonizome dataset LINCS L1000 CMAP Chemical Perturbation Consensus Signatures
Set type: small molecule perturbation
Association: gene-small molecule associations by differential expression of gene following small molecule perturbation
Measurement: gene expression by L1000 assay

Increased expression (281):
TRMT2B MSRA PCDHA10 MUC3A SSTR3 PRKACG SLC22A6 CCDC71 KIAA0319L KIAA1614 ZMYM1 MATK SUOX TTC38 GGTLC1 ACSF2 LINC02249 PAFAH2 UNG ZNF76 TXN2 ARVCF RNF122 LGALS9 DENND2D
TNFSF10 LOC283683 LINC01587 HFE SLC5A12 MFSD11 CEACAM3 KHK RFWD3 TAOK1 LIM2 GPR157 HOXD13 NDUFA9 SLC22A2 ALDH9A1 CHEK2 HSF4 RNF186 SLC6A12 PVT1 SLC22A13 BRME1 CCL5 DBF4B
REM1 MAGT1 SLC13A1 NKG7 GGT1 RNF125 NUBP2 RPS6KA1 MAP2K7 SPTBN4 ABCB9 CLIC2 NPFFR1 GIPC2 PGLYRP1 SFI1 ADAP2 CTSW LITAF SDHAP1 DSN1 SEMA6D SNX29 TMEM53 NDUFB11
NYX VWA5A CRYBB2P1 FOXH1 MYO1F ORC1 ATP8B4 MYO9A INHA NOX4 CRHR1 NPIPB3 SULT1B1 MYCT1 CENPM LARS1 TEX264 ACE2 CRYBB1 CAMK1 SLC2A4 FASLG TMEM51 KIF20B WDR76
UQCR10 NAT8B CCDC9 DHX58 ACAD10 ZNF611 XPNPEP2 ELP6 SLC17A1 NUDT7 NUP43 RASSF1 DDO ZMPSTE24 CNPY4 MGAT4A B3GALT4 E2F4 RAB4B S1PR2 HOXA5 BCL7C PBLD TEX13B FANCC
TNMD TK1 WDR25 HOXA7 JHY TNFSF15 ZNF671 PIN4 KRT32 DEFA5 CUBN GLYAT C1orf115 CASP6 SLC13A3 SCN4A KLRK1 TMEM106C SPATS2 DRICH1 PDK2 ATOH1 CLOCK SLC49A3 ADRB2
PDZK1IP1 AMH ADAT1 KIR3DL1 OR3A3 TAS2R1 CGB3 CLSTN3 KCNMB4 YIPF1 LRRC37A3 VCAM1 ABHD18 KIF20A SLC22A11 ZP2 HMGB3 ODAD2 NDUFA1 OR10J1 GINS3 ZNF771 HELLS MAPK11 TXNRD2
LINC00623 SLC12A3 MINDY1 GP1BB H4C1 USP29 TRADD EN2 ADRA2B HYI DHRS3 DKFZP586I1420 HMX1 BCO1 MPP3 FGF2 DSCR4 QPCT MYBL1 RPL23AP32 IGF2BP1 SYP PGM5 CCNJL CHST5
SPIN2A KIRREL1 CHRNB2 CST7 PRLH CSF2RB ABCB1 CTF1 SAMD14 KIF15 MYL6 PRDM14 DSTYK TNFRSF13B MVK TRIM52 PRIM1 MAPK13 ST3GAL4 CD63 GJC2 MRPS15 TCN2 SIGLEC1 SLC25A30
HAUS2 ZNF264 SPAM1 DOHH PSME2 MTMR10 KL FLCN EPB41L3 NDN TAS2R13 NPEPL1 NOD1 H3-4 FOLR3 XKR8 SLCO4C1 CCDC57 TACO1 PRG3 DENND3 NALF2 GTF2H3 FLT3 UBQLN4
TAAR2 TPMT RALGPS2 CLEC1A CHMP1A SHARPIN BIRC5 TRAPPC3 STRADA WRNIP1 TIMM17B BNC2 SLF2 CHAF1A ESR2 ASB8 HAPLN2 TXNRD3 MC2R SNCG LEPROT NDUFS7 AAAS VPS33A FAM120C
AKR7A2 CXCR1 SLC48A1 PARP8 OR7C2 CABP5

Decreased expression (174):
UGP2 SERTAD2 PDIA5 USP20 STK24 OXSR1 HTRA2 DOK4 DDIT4 MAVS NOTCH3 LMCD1 GFPT1 FNDC3A NAMPT SEC14L1 JAG1 TMBIM1 SLC29A2 SERTAD3 ELOVL2 EMP1 TXNRD1 HDAC4 MARCKS
SLC43A3 RIOX2 DSG2 PER1 AKR1B10 BHLHE40 CASK INPP1 SYNE3 LRRC32 PLK3 LEF1 TRAK1 GAB2 GPR35 ELL SHMT2 TFG C11orf24 SLC9D1 DUSP2 IL3 WIZ COL5A1 SLPI
SEC23IP PRNP ZNF106 HIPK1 MPHOSPH10 CEBPB MCFD2 EFNB3 XBP1 MCL1 PALLD IL21 SNAI2 RAB1A DNASE1L1 AKR1C2 CCR7 ATRN MICAL2 ATP2B1 NARS2 PEA15 ZC3H7A TBX2 CD99
F5 NOAZFP COPS8 ARHGEF2 PTPN11 PITPNA EIF1B HOXC13 PAPSS1 RBM7 EIF2S2 TICAM1 PPP2CB SPATS2L MXD1 WAC DENND5A TCF4 KHNYN ICOS CHST2 MIR22HG SERPINB5 SELL PHLDA1
MYO10 ENC1 MUC5B PDGFRB PCBP1 IL17A CBS CDK5R1 TJP1 NFATC1 TNFAIP1 MAP3K9 PRKRA PDE4DIP ZNF783 FTSJ1 INHBA SERPINA10 EIF2B2 NR0B2 ASPH IRF4 BAG2 MEX3C AKR1C1
SARS1 SMAD7 MYC AZI2 ID1 SEC24B TRIB1 NCKAP1 GARRE1 TRAF3 TMPRSS4 AARS1 ANKS1A IVNS1ABP SMAD4 NPAS3 GATAD2A SAP30 EREG PRSS1 LUC7L2 WDR1 ATP2A2 WNT2B PRSS3
FOSL2 TPP2 SLC38A2 PKM GRB14 GLRX AREG KLHL41 TTN IL2 KAT8 DUSP5 CDC42BPB MAPK6 FN1 VEGFA ADCY2 ENO3 TM4SF4 HSP90B1 PLEKHA6 CSGALNACT2 SLC2A1 SLC20A1
